ZNF668
Homo sapiens, CM4AI KOLF21J CRISPRi Gene Perturbation Atlas, Harmonizome

Up-regulated genes (277):
A2ML1, AADACL4, ABCG4, ABHD14A, ABLIM3, ACSL5, ADAD2, ALPG, ANGPTL3, AOAH, AOC1, AP3M2, ARL13B, ARSF, ASGR2, ATOH1, B3GALNT2, B3GNT9, BHLHE40, BRDT, BTBD16, BTBD19, BTNL3, C8orf89, CALHM3,
CARD11, CATSPERH, CCBE1, CCDC13, CCDC17, CCDC178, CCDC183, CD200R1, CD80, CENPL, CERS4, CFAP100, CFAP43, CIMIP4, CLDN2, CLEC12A, CLEC18A, CLEC19A, CLEC4D, CMTM7, CRH, CRTAC1, CRYGA, CTAGE9, CTRL,
CTXND1, CXCL2, CXCR2, DAND5, DDAH1, DET1, DHRS11, DHRS9, DLX4, DMBX1, DRD2, DUSP13B, DYNAP, E2F6, EDAR, EDN3, EFCAB11, EFCAB3, ELF4, ELOA2, ENTPD6, EPHA10, ERVV-2, ESM1, FAM153A,
FAM187B, FAM221B, FBXO40, FGF6, FHL5, GABRA4, GABRD, GATA4, GBA2, GH2, GJB5, GNGT2, GNMT, GOLGA6A, GOLGA8K, GPATCH8, GPR12, GPX5, GSTT2, GYS2, HCRTR1, HCRTR2, HHLA2, HIP1, HLA-G,
HPR, HTR1B, HUS1B, IGFBP1, IKBIP, IL2RA, IL40, IMPG1, IRF2, IRF8, ITGA11, ITGB1BP2, IZUMO4, JAML, KCNJ16, KCNJ8, KCNJ9, KCNS1, KCNV2, KLF2, KLHL17, KLK6, LAIR1, LAPTM5, LCN12,
LDHC, LEF1, LEP, LGALS9, LHFPL1, LHX8, LMO1, LMOD2, LRIT3, LRRC23, LRRC74B, LY6G6C, LY6L, MAGED4, MAMDC4, MISP, MR1, MS4A18, MS4A6E, MSLN, MTO1, MYADML2, MYL10, NAP1L5, NIM1K,
NLRP6, NNMT, NRAS, OAS1, OC90, OLAH, OLFM4, OPRK1, OR9Q1, OTP, P2RY13, PASK, PATE2, PCDHAC2, PCDHB7, PCOLCE, PDE1A, PDHA2, PDYN, PGR, PHACTR3, PIGZ, PIWIL3, PLA1A, PLA2G2A,
PLEKHF1, PLGLB1, PMCH, PNOC, POLL, PROP1, PRR18, PRR20G, PRR22, PRSS21, PSCA, PTH, PTPN12, PTPN20, PYDC1, R3HDML, RASGRF1, RASSF10, RBM41, RGS17, RHCG, RIMBP2, RLBP1, RNF133, RNF224,
S100A1, SAMTOR, SCN7A, SCNN1B, SEC14L1, SERINC4, SEZ6L, SFTPB, SH3TC1, SHCBP1L, SLC10A5, SLC11A1, SLC22A6, SLC32A1, SLC39A2, SLC6A20, SMIM1, SNX7, SPDEF, SPHK2, SPMIP1, SPMIP9, SST, STEAP4, STMND1,
STRA8, STRIT1, STYXL2, SULT1A4, SYCP2, TAS1R2, TBC1D26, TBC1D3I, TEKTL1, TEX48, TEX52, TFDP2, TFPI, TGM3, TGM5, THEM6, TLE7, TMEM121, TMEM176A, TNS3, TP53I13, TPSAB1, TRIM42, TRIM49B, TRPC5OS,
TRPC7, TUBA3D, TXNDC8, UGT1A8, UGT2B7, UPB1, UPF1, USP51, USP54, UTS2, VASN, VIPR1, WDR97, WEE2, WHR1, WNT4, XCR1, XKR3, ZFP2, ZNF224, ZNF273, ZNF431, ZNF575, ZNF648, ZNF662,
ZNF701, ZNF705D
